Organism: Homo sapiens
Source: Harmonizome dataset Carcinogenome Chemical Perturbation Carcinogenicity Signatures
Set type: small molecule perturbation
Association: gene-small molecule perturbation associations by differential expression of gene following small molecule perturbation
Measurement: gene expression by L1000 assay

Increased expression (41):
RAB11FIP1 LCN2 INPP4B E2F2 CHMP6 PPP1R13B HLA-DMA MINDY1 CLPX HERC6 NOTCH1 DENND2D DIPK1A MAP7 RAB21 CCL2 HLA-DRA PFKL SFTPB CHN1 RRAGA TPD52L2 XIAP EGF IKBKE
CASQ2 GPATCH8 TRAT1 MUC7 GATD3 ARHGEF10L ZNF280A NUDT9 SLC25A14 CEBPD LDB3 EPHA3 YOD1 MYOZ1 HOXC11 SOBP

Decreased expression (16):
CDKN1B, OXA1L, IARS2, TARBP1, ITFG1, SCAND1, DERA, CD320, HEATR1, TSEN2, CCNB2, RALA, PECR, ZNF692, CRK, TRAPPC6A

Gene set: CRCGN009_HEPG2_24H:G11
9-ethyl-9h-carbazol-3-amine hydrochloride 2.5 um perturbation at 24 h in HEPG2 (Carcinogenome)
